Set: ZMPSTE24 KD human GSE41799 sample 3021
Species: Homo sapiens
Database: Enrichr library Gene Perturbations from GEO
Study: GSE41799
Set type: genes differentially expressed after knockdown, knockout, mutation or overexpression of the named gene
Resource: http://www.ncbi.nlm.nih.gov/geo/

Up-regulated or higher (332):
MAPRE1, C1QBP, ITGB1, H3-3A, CYP1B1, NDUFB8, ZFP36, FXYD2, TIMP2, PELO, SUMO3, PSMA6, MAPK6, SLC75A1, DUSP23, STAMBPL1, CAVIN1, RPL18A, EMC4, STRA13, COX4I1, NDUFA8, GNPDA1, WBP2, ATP6V0E1,
TMBIM6, PSMC4, POM121C, ABCC3, COX7C, AP2S1, LAMA5, MTPN, RHPN2, ETFB, MT1A, SCAP, KRT81, SEC61A1, ZNF674, TXN, RSL24D1, SLC52A2, SCARB2, RUSF1, MRPL33, FLNB, NDRG1, PDCD7, ACTR2,
NDUFA3, RPS4X, IL13RA1, PSMA1, QDPR, GSDME, RPL13AP3, H2BC12, SLC20A1, DAD1, CTSL, CAB39, RPL15, PTPRF, RPS6, HSP90B1, AXL, NONO, ADGRG1, PPP4C, AKR1C3, LGALS1, ATP5PB, H3P6, RUSC1,
BOLA3, LPP, UBA52, RPS23, CHST15, SLC33A2, SDCBP, NPC2, NBDY, IFT38, CDH2, GHITM, TMED9, TGOLN2, C19orf33, FAM120A, SGCE, JMJD8, RABAC1, PGRMC1, SAE1, BAMBI, NUDC, CAPN1, RNU6-15P,
AKR1B1, HMGN4, YWHAQ, DKC1, MMD, CMC2, CENPK, PAFAH1B3, LDHA, CALM1, GTF3A, CD151, CDC23, RPL35A, TST, ARL2BP, NDUFS8, CS, TMA7, CTSB, TMX1, MLPH, SERPINE2, B2M, HPGD,
CDC20, TMEM87A, RHOA, RHOC, IL18, DNAJB11, CYC1, EPN1, F2R, PRR14, UROS, CYBA, MIF, SEL1L3, KDELR1, MSRB2, MT1X, FTH1, NOP53, COX6C, CIRBP, ATP6AP2, ITPR3, ACLY, LOC729603,
TRMT112, NDUFB2, TMSB4X, NUP37, CAMK2N1, MED29, PDHB, DCBLD2, SFRP1, TFDP1, ATP5PF, C12orf57, IGFBP4, TBCB, LASP1, CAV2, DCTPP1, PSMB7, NT5C, RPSAP9, PLAU, ITGA3, REEP5, IMP4, PTGES,
FSCN1, SEPTIN9, MRPL24, LIPA, CDK2AP1, LMNA, TMED2, MGST3, CD70, SLC25A5, CIB1, NPM3, ATRAID, RPS25, RPL8, RAP1GAP, COX8A, PHPT1, ALDH1A1, GDI2, EEF1G, EMP3, GNB1, PNPO, ANAPC13,
SARAF, IGFBP6, TMEM59, EIF3F, TXNDC17, FJX1, FTL, EEF1A2, HEXB, PRDX5, DDIT4, SCD, PSMB6, MRPS22, GALK1, TRNP1, RNA28S5, SNAR-A1, NETO2, WDR54, ZDHHC7, GSPT1, ROCK2, TRAM1, LDLR,
PTBP1, TSEN34, BCKDK, ASAP1, MYL6B, TUBB3, MANF, EBNA1BP2, VDAC3, MAPKAPK3, AVPI1, ATP5F1A, YWHAH, RPS13, PSMC5, SNRPG, LSM14A, DPYSL2, PSMB10, TPRG1L, UQCRQ, COPZ1, RPS27L, FASN, RNA18S5,
MT2A, OCIAD2, BSCL2, EIF3K, RPA3, RPSA, BCAR3, SSR4, RNU6-1, CD81, CD44, SHC1, S100A6, COX5B, COX7A2, LMNB2, HCFC1R1, ADA, ALDH3A2, RPLP0, PARK7, HSBP1, TXNRD1, PON2, RXYLT1,
RPL11, ACTA2, NUCB1, CFL1, TMBIM4, M6PR, NQO1, S100A3, NME1-NME2, SPINT2, EHD1, SQSTM1, KCTD3, GCNT3, CCND3, REXO2, PRMT3, PSAP, RPL38, XYLT2, NDUFS4, AKR1C4, SPP1, SRSF6, TBCA,
RALA, RHOQ, CDKN1A, ENC1, PLIN3, MDH2, LAIR1, PEA15, SAT1, MLLT11, PSMA5, COXFA4, PCED1B, TIMP1, RALB, SNF8, SLC39A1, HSPB1, SLC7A5, CNIH1, SGSM2, ATP5PD, SLC25A39, SPCS2, RRP7BP,
CLIC1, S100A4, TKT, RFC5, NUCKS1, ANXA2P2, TSPAN3

Down-regulated or lower (268):
ABCC2, ACTB, ACTG1, ADPGK, AHCY, AHSA1, AKR1B15, ALDH3A1, ALKBH5, AMY1C, ANXA1, ANXA2P1, ARPC5, ATP5F1C, ATP6V1B2, ATP6V1G1, AURKA, BASP1, BCYRN1, BMI1, BUD31, BZW2, CALM2, CALM3, CAP1,
CAV1, CCND1, CCT7, CDC25B, CEACAM6, CEBPD, CEMIP2, CENPW, CEP20, CHMP1B, CIAO2A, CKAP4, COPS5, COPS7A, COX5A, CPS1, CRIM1, CRIPT, CSE1L, CYP24A1, DAZAP2, DDX24, DDX39A, DDX5, DKK1,
DNAJA1, DOLK, DPM1, DYNLL1, EDN1, EEF1A1, EEF2, EIF2A, EIF3E, EIF3L, EIF4A3, EIF4G2, ELOC, ERAL1, ERAP2, EXOSC3, EZR, F2RL1, FAM107B, FEN1, FLJ43681, GAPDH, GARS1, GCLM, GLA,
GNG10, GNG11, GOT2, GPX2, GSTP1, GTF2A2, H2AZ1, H4C3, HACD2, HJURP, HKDC1, HMGCS1, HMOX1, HNRNPA0, HNRNPA1P10, HNRNPA2B1, HNRNPAB, HNRNPR, HPRT1, HSP90AB1, HSPA1A, HSPA1B, HSPA8, HSPE1, IARS2,
ILF2, IMMT, IMP3, IMPDH2, JTB, KHDRBS1, KPNB1, KRT7, KRT8, LAPTM4B, LDHB, LITAF, LMO4, LOC644936, LSM3, LSM5, LYN, LYSMD2, MAP7, MCM3, MCM5, MCM6, MCM7, MED6, METTL5,
MMP7, MORF4L2, MRFAP1, MYADM, MYC, MYEOV, NCOA7, NDUFS5, NDUFV2, NPIPB5, NRCAM, NSMCE4A, NSUN2, NUP85, ODC1, OGA, ORC6, OSTC, PABPC1, PCBD1, PCBP2, PCNA, PDCD5, PDK4, PEBP1,
PELP1, PFN1, PFN2, PGD, PKM, POLR2A, POTEF, PPP6C, PRPF8, PRXL2A, PSMB1, PSMB2, PSMD14, PSMG2, PTBP3, PTGES3, PTGS2, RAB10, RARS1, RBBP7, RBM42, RBMX, RHEB, RPL10A, RPL18,
RPL19P12, RPL21, RPL21P28, RPL23, RPL23A, RPL24, RPL26, RPL3, RPL30, RPL31, RPL37A, RPL39, RPL4, RPL41, RPL5, RPL7, RPL7A, RPL9, RPP21, RPS10, RPS12, RPS15, RPS15A, RPS17, RPS18,
RPS19, RPS2, RPS20, RPS26, RPS27, RPS27A, RPS28, RPS3, RPS3A, RPS8, RRAGA, RRM1, RRP15, RTN4, S100A10, SCO1, SFN, SLC2A3, SLC35E3, SLC3A2, SMS, SNRPA1, SNRPF, SNX5, SOD1,
SQLE, SRRM2, SRXN1, STRAP, TAGLN2, TENT5A, TEX30, TFPI2, TGFBR3, TIMCC, TK1, TM4SF1, TMEM109, TMEM126A, TMEM14B, TMSB10, TNS3, TOMM70, TRIML2, TRMT5, TSLIG3A, TUBA1A, TUBA1B, TUBA1C, TUBB,
TUBB4B, TUG1, TYMS, UBC, UGDH, UQCRFS1, UTP4, VEZF1, VIM, VMA21, WASHC5, XPNPEP3, YBX1, YBX3, ZFAND5, ZFAS1, ZMPSTE24, ZNHIT3
